Organism: Homo sapiens
Source: Harmonizome dataset LINCS L1000 CMAP CRISPR Knockout Consensus Signatures
Set type: gene perturbation
Association: gene-gene associations by differential expression of gene A following perturbation of gene B
Measurement: gene expression by L1000 assay

Increased expression (249):
SYNGR3, TGFBR2, MAP7, NVL, IKZF1, CXCL9, COL4A5, PEG10, GNAS, PITX1, CPE, WFDC1, IPO13, NDRG1, FAM162A, TOX3, PTK2, CXCL10, PGAM1, L1CAM, RNF167, FGL2, CALD1, PERP, SUPV3L1,
IRAG2, HSPA6, SNAI2, BASP1, MAL, EVI2A, HSD11B2, STC1, LAMB1, KRT81, DEGS1, COXFA4L2, PLS3, LCP1, EIF2S3, CTSC, PHLDA2, FOXF2, GADD45A, COG7, IDO1, GZMK, SLC38A1, AMIGO2, FN1,
XIC, RAB32, GCH1, S100A2, IL18, KLF4, ZNF91, MAGEA3, TIMM22, LGALS2, SEMA3C, PLAU, KYNU, BAMBI, RAD23B, AFP, PFKP, CCN5, WIPF1, EPAS1, UTRN, UXT, PMP22, HIRA, CA2,
EXOSC4, ZNF395, REEP5, SGCE, PLA2G4A, CST7, DSP, BLNK, MTX2, SGPP1, FZD2, ARHGAP15, VIL1, HK2, LOXL2, SERPINI1, CDKN3, PIGR, ACTG2, RNF128, GEM, MARCKS, ELL2, PSMF1, NUAK1,
ADAMDEC1, RIN2, PTTG1, HLA-DPA1, STK39, PTGER4, TMEM230, CLEC2B, LAPTM4B, CCR7, PAX5, ITPR1, FSTL3, FST, BTF3P11, COL15A1, NELL1, TUBA4A, TSPAN32, ABCC3, CSF1R, PRAME, CCL19, GZMA, TIMP3,
ROBO1, TPCN1, CNTN1, ADM, GPRC5A, KCNMA1, MARCKSL1, GASK1B, DCBLD2, CXCL11, AP2B1, ADI1, PRNP, CDC42, PLEKHO1, CX3CR1, SEPTIN8, PPIB, CAMK2N1, EIF3H, CTSV, SLC7A5, SST, MS4A6A, HDDC2,
OLFML2A, PALLD, FBN1, KRT8, SDC2, ARL6IP5, TBCA, FYB1, RAB5C, TCP1, GNAO1, IRF8, SLC38A2, GPX2, GNA13, GPR171, LITAF, GFUS, MAF, LIMA1, CCNA2, IKBKE, PKM, COL9A2, CLTB,
NDUFB5, CTNNAL1, CD19, ITGB6, RANBP1, CPVL, SPINK2, NMD3, COTL1, CGA, CCR5, LRRN3, STX1A, AP1S2, NSA2, FOXA2, SOX9, COL9A3, YWHAQ, TFRC, ASAP2, PIP5K1A, BPHL, PSD4, NEAT1,
SLC25A6, MBD1, CTTN, ZNF652, COL4A6, TNFRSF12A, PIK3CD, AK4, TMEM158, GBP1, TPM4, SNHG32, CHGB, MS4A12, PEA15, DAZAP2, GSTM3, GPR37, KCNN4, RNASE6, JAG1, MMP11, HHEX, NAGK, CST3,
PTGER3, NUTF2, SELENOP, BCAS4, ATP5PF, PLPP1, CXADR, NPTX1, NHS, H1-2, SNED1, PHF10, FCMR, CADM1, RAN, PRDX6, SPATS2L, IGFBP5, PSCA, HOXB13, ZRSR2, PCSK6, TENM3, PRB1

Decreased expression (249):
MMP7, ZDHHC6, ARID4A, MYBPC1, MX1, CDH3, TACSTD2, ZBTB18, ICAM2, CYBA, COQ8A, CXCL6, CXCL5, MSLN, S100A12, TMSB15A, NES, MT1X, BGN, GPX7, COX7A1, PROM1, RPS4Y1, MT1E, DAPK1,
PUF60, FABP4, HERC5, GLOD4, FAR2, HBB, TNS1, GABRP, MAOB, MT1H, PITX3, OXTR, DOK5, MGP, ID4, IFI27, MT1HL1, AQP9, KAZN, LTF, TNFSF10, EIF1AY, CHRDL1, WDTC1, TSPYL5,
EFNB2, TMEM100, PLIN2, MME, MT1M, MT1F, ACSL1, ZNF22, IRS2, QKI, LAMP3, ZNF423, ADGRL2, SCGB1A1, HELLS, CLEC11A, CASP10, G0S2, LEPR, CFH, ESR1, ZSCAN18, NFATC3, CEP15, PDE4B,
MPPED2, AZGP1, FMO2, NFAT5, USP7, LYPD1, RRAGD, CLIC5, KLHL41, MSX1, CD93, MGLL, TNFAIP6, EMP2, SLC4A4, CFI, SMPX, RUFY3, CHI3L1, SORBS2, MYL2, IFITM1, SIRT3, PDLIM5, MYH2,
ACSL5, CLDN10, LZTFL1, SERPING1, LY6D, ERG, PFKFB3, SYNM, LCN2, MYB, HS3ST1, CHEK2, MARCHF8, VEGFD, FMO3, CXCL1, MACROD1, C1orf115, RCAN1, HSD11B1, FGFR1, DACH1, ASRGL1, KDM5D, NNMT,
HEY2, AMPH, WDR13, NME5, ENPP4, OLFM4, H1-0, IFITM2, GSPT2, BTG2, PENK, LTBP2, PLSCR1, HOMER1, PDZK1, EEF1A2, ARMCX2, RAB11FIP1, CES1, CLDN5, IL33R, STK32B, CDH2, NFIB, CSRP3,
NTRK2, ARMCX1, CYP3A5, GAS1, PTPRE, HERC6, SLC1A1, CTSK, CADPS2, RANBP6, PCSK5, TRIM8, PRR5, LPGAT1, MYOM2, PTP4A3, GLG1, LMO2, SLC25A14, BCL2A1, RAPSN, MDK, KCND3, MT1G, BMP6,
CEP57, SLPI, PLCB1, RPS6KA2, MMRN1, SFTPB, FKBP11, HCLS1, TNNC2, NDNF, DUSP5, E2F3, MUC16, ANXA1, MUC4, AKAP12, CRYM, UGT2B28, COL3A1, VTCN1, ACTA1, MLF1, NOTCH3, MB, ETNK1,
PAPSS2, HECA, C1S, MYH10, PLSCR4, VNN1, SYNE1, ALPK3, SACS, MFAP2, TTC39A, ALDH5A1, SOX17, LDB2, C14orf132, AZU1, FCER1G, IGF1, IL1R1, RLN2, STEAP1, DLK1, GSAP, GRAMD1C, CYB5R2,
MEF2C, NANOG, CXCL8, FBP1, TMEM231, RAG1, IDH2, RYR1, ACAD8, SRGN, ELAPOR1, CRYAB, PLAAT1, RETREG3, CDO1, SLC26A2, DRC9, ELF3, MYL1, ST6GALNAC5, WASF3, ALDH1A1, DRAM1, MEOX2

Gene set: SPINK4
serine peptidase inhibitor Kazal type 4 (NCBI Entrez Gene Database, 27290)
Link: https://ncbi.nlm.nih.gov/gene/27290
